# CPC017 A549 6H-kf 38789-10.0

Organism: Homo sapiens
Source: Enrichr library LINCS L1000 Chem Pert
Set type: genes differentially expressed after treatment with a drug or compound
Resource: https://clue.io/

Up-regulated or higher (48):
- ABCA5 (ATP binding cassette subfamily A member 5)
- ABCA6 (ATP binding cassette subfamily A member 6)
- ACSF2 (acyl-CoA synthetase family member 2)
- AK2 (adenylate kinase 2)
- AP1M2 (adaptor related protein complex 1 subunit mu 2)
- APOC4 (apolipoprotein C4)
- ARHGAP28 (Rho GTPase activating protein 28)
- ASXL2 (ASXL transcriptional regulator 2)
- ATP11A (ATPase phospholipid transporting 11A)
- BBIP1 (BBSome interacting protein 1)
- BEX4 (brain expressed X-linked 4)
- C14orf93 (chromosome 14 open reading frame 93)
- CACNA1A (calcium voltage-gated channel subunit alpha1 A)
- CAPN6 (calpain 6)
- CAV2 (caveolin 2)
- CCDC30 (coiled-coil domain containing 30)
- CCL18 (C-C motif chemokine ligand 18)
- CCNO (cyclin O)
- CD3E (CD3 epsilon subunit of T-cell receptor complex)
- CDC14A (cell division cycle 14A)
- CENPS (centromere protein S)
- CETN1 (centrin 1)
- CLN5 (CLN5 lysosomal BMP synthase)
- CST8 (cystatin 8)
- CUL9 (cullin 9)
- CXCR5 (C-X-C motif chemokine receptor 5)
- CYP4A11 (cytochrome P450 family 4 subfamily A member 11)
- DTX2 (deltex E3 ubiquitin ligase 2)
- EDRF1 (erythroid differentiation regulatory factor 1)
- FRMPD1 (FERM and PDZ domain containing 1)
- GCLC (glutamate-cysteine ligase catalytic subunit)
- GP2 (glycoprotein 2)
- GZMK (granzyme K)
- HEMK1 (HemK methyltransferase 1, mitochondrial release factors N(5)-glutamine)
- HOMER2 (homer scaffold protein 2)
- ITPR1 (inositol 1,4,5-trisphosphate receptor type 1)
- JPT2 (Jupiter microtubule associated homolog 2)
- KAZALD1 (Kazal type serine peptidase inhibitor domain 1)
- LRPAP1 (LDL receptor related protein associated protein 1)
- MPC2 (mitochondrial pyruvate carrier 2)
- NPR1 (natriuretic peptide receptor 1)
- NR4A3 (nuclear receptor subfamily 4 group A member 3)
- PRAF2 (PRA1 domain family member 2)
- SH3BP5 (SH3 domain binding protein 5)
- SKIC2 (SKI2 subunit of superkiller complex)
- SYK (spleen associated tyrosine kinase)
- UBR7 (ubiquitin protein ligase E3 component n-recognin 7)
- XBP1 (X-box binding protein 1)

Down-regulated or lower (57):
ABCC6, ADAM10, AKAP13, AMT, AMZ2, ANK2, APOF, ARID1A, ARTN, B3GALT1, BABAM2, BAZ2A, CACYBP, CALCRL, CCL22, CD40, CD47, CD8B, CDKN2A, CENPN, CLOCK, CNNM3, CORO1A, CTRB2, CYP2J2,
DDR2, DENR, DPM3, ERG, FOXM1, FPGS, GPRASP3, GTF2E2, ITGB3, KCNK15, KRT84, LOC100505960, MYDGF, PMPCA, PNLIPRP2, PROS1, PTK2B, PTPRF, RARB, RNMT, SMAD3, ST3GAL6, TAPBPL, TM4SF1, ZNF83,
ZSCAN18, ZSCAN5A, ZSWIM1, ZWILCH, ZWINT, ZXDB, ZXDC
